CB-05-AU50_0.01uM
Homo sapiens, Harmonizome dataset NIBR DRUG-seq U2OS MoA Box Gene Expression Profiles

Dose=0.01uM, N-(3-hydroxy-2,4-dioxo-1H-quinazolin-7-yl)acetamide, Nucleotide Excision Repair Inhibitor targeting ERCC1, ERCC4, FEN1 (Novartis, 332819)

Link: https://pubchem.ncbi.nlm.nih.gov/compound/332819
Set type: drug perturbation
Association: gene-drug perturbation associations by differential expression of gene following drug perturbation
Measurement: gene expression by RNA-seq

Increased expression (2):
- MYL12B (myosin light chain 12B)
- GPX4 (glutathione peroxidase 4)
